Set: BRD-K43620258_3,5-dichloro-2-hydroxy-N-(2-methoxy-5-phenylphenyl)benzenesulfonamide_PC3_24.0_h_80.0_um
Species: Homo sapiens
Database: Harmonizome dataset LINCS L1000 CMAP Signatures of Differentially Expressed Genes for Small Molecules
Set type: small molecule perturbation
Association: gene-small molecule associations by differential expression of gene following small molecule perturbation
Measurement: gene expression by L1000 assay

Increased expression (203):
1060P11.3 AARS1 ABCA5 ACKR3 ACVR1 AKR1C1 AKR1C2 AKR1C3 ALAS1 AREG ARF4 ARFGAP3 ARG2 ARHGEF2 ARMCX1 ARMCX3 ARMCX6 ASNS ASS1 ATF3 ATF4 ATP2B1 BAZ2B BLVRB BPGM
BTG1 CARS1 CBLB CBS CCL20 CCNA1 CCNG2 CCNL1 CCPG1 CD24 CD55 CDC42BPA CDK5RAP3 CDKN1A CEBPG CLCA4 CLDN3 CLGN CPA3 CRY1 CTH CXCL1 CXCL2 CXCL3 CXCL5
DDIT3 DDIT4 DDX10 DNAJB9 DNAJC3 DNAJC6 DSG3 DUSP5 DYRK3 EGFR EIF1 EIF2AK3 EIF2S2 EPAS1 EREG FDFT1 FKBP11 FOXO4 FTH1 FYN FZD10 GADD45A GARS1 GFPT1 GLS
GRB10 GTPBP2 HBEGF HBP1 HERPUD1 HMGCS1 HMOX1 HSPA13 HSPA5 HYOU1 IBTK IFI27 IFRD1 IGFBP3 IL1A IL1B IL6 INSIG1 IRF9 KDELR2 KDM7A KLF4 KRT6B LAMB3 LAMC2
LARP6 LCN2 LDLR MAGED2 MANF MAP1LC3B MARS1 MED8 MFAP5 MICALL1 MIR22HG MSMO1 MTHFD2 NCOA3 NEAT1 NEU1 NIT1 NOTCH2NLA NRCAM NUCB2 NUPR1 PCK2 PDE4DIP PDGFA PELI1
PHGDH PHYH PMAIP1 PNRC1 PPIB PPP1R15A PRAF2 PTP4A1 PTPN12 PTPRG RABAC1 RALA RAP1GAP RAPGEF2 RBKS RCAN1 RCBTB2 REG1A RIOK3 RNF19B RYBP S100A8 SARS1 SAT1 SC5D
SCG5 SEC23B SEC24D SEC61G SEL1L SEL1L3 SERINC5 SERP1 SERPINB2 SERPINI1 SLC33A1 SLC3A2 SLC7A11 SLPI SNX2 SOD2 SPINK1 SQSTM1 STC2 TAF1D TAF9 TARS1 TAX1BP1 TBC1D15 TCEA1
TERF2IP TFE3 TGIF1 TIPARP TMEM41B TNFAIP6 TRIB1 TRIB3 TUFT1 UAP1 UFM1 UGDH UPP1 USO1 VEGFA VPS28 WARS1 WDR13 WDR19 WDR45 WIPI1 WSB1 XBP1 XPOT YARS1
YPEL5 ZFP36 ZNF423

Decreased expression (266):
CIT, KPNA2, EXO1, CDK1, DTYMK, CDC6, KIF23, CDCA3, POLE3, KIF15, DUSP4, KIF14, NDC80, CRIM1, TSPAN6, ADISSP, GINS2, CDKN3, HOXB7, ALCAM, BAG3, DPYSL3, SORD, WEE1, SNRPD1,
MSH2, DNA2, SRSF1, AKAP7, TRIP13, AK4, HMGB2, PLK1, ECT2, CDCA4, POLR3K, CCNB1, SPAG5, PEBP1, SIVA1, TSPAN4, DNAJC9, AKT1, ARHGDIB, SUMO3, TACSTD2, HSPB8, DTL, TAGLN2, SHCBP1,
WDR1, AURKB, CXCL11, ARL6IP1, TYMS, HELLS, STIL, ATF5, LIG1, TACC3, CCND1, SNRPB, NCAPD3, SMC2, LGALS3BP, LIPA, CBR3, CENPU, SNX10, ZWILCH, TNFSF10, SPC25, HOXA10, CENPM, CAV1,
TYRP1, PLK4, MCM6, SPDEF, PTTG1, CDK2, CHEK1, HOXB6, MKI67, MXRA5, FANCI, CENPF, NREP, CHAF1A, NCAPG, TMPO, KIF20A, ENO1, TK1, ABHD2, CCN1, CEP55, CALM3, PRIM1, ATAD2,
NCAPH, ASF1B, GTSE1, STMN1, DNMT1, MCM4, KIF4A, PGAM1, NUSAP1, SKP2, CKB, FBXO5, CCNF, KIF18A, A2M, STRA13, FASN, HPRT1, LUM, TRIB2, CKS2, GINS1, FKBP1A, KIF18B, BUB1,
CCNB2, STIP1, FBP1, FOXM1, EPB41L2, MELK, HADH, FLNA, MCM3, PRC1, NME4, MCAM, SPDL1, KIF11, TMEM109, EMP2, FEN1, PBK, H2AX, SLC29A1, UNG, HJURP, LMNB2, FLRT2, DSCC1,
VRK1, PSRC1, BIRC5, ORC6, BACE2, TUBB, PARPBP, RFC3, CDK2AP1, ASPM, CENPA, RANGAP1, CENPE, CLEC2B, RAC2, CDCA8, CCNA2, SLC16A3, DLGAP5, JPT1, ID2, SMARCA4, HS3ST1, PCLAF, CXCL9,
MSMB, NEIL3, NDC1, RNASEH2A, POLE2, PIMREG, RAD54B, KIF2C, KIFC1, COL4A2, MCM2, DKK1, SNRNP25, CKAP2, MTHFD1, RAD51AP1, AZGP1, SMC4, WWTR1, OIP5, TTK, MCM7, HMMR, AURKA, MYBL1,
GPI, EFEMP1, UBE2C, PCNA, POLR2L, HOXC6, B3GNT1, MYL9, GMNN, NR2F2, ICMT, RRM2, TFRC, CD44, KIF22, ANP32A, NR2F1, DHFR, SRSF2, SLCO4A1, ARHGDIA, H4C3, TMEM14A, CENPN, LAPTM4B,
CRYBG1, RFC5, NEK2, DUT, TPX2, MBNL1, UBE2S, BUB1B, DEPDC1, CDT1, LSM4, TGM2, PRPF31, MAP2K3, RRM1, CSE1L, KIF20B, TFDP1, CCNE2, HSP90AB1, RGS2, RAD51, CRYZ, MCM5, ZWINT,
PPIF, TOP2A, RACGAP1, TUBB4B, MARCKSL1, NUP62, CD320, CXCL10, MCM10, BNIP3, SUV39H1, E2F8, DNM1, LMNB1, MAD2L1, CDKN2C
